Organism: Homo sapiens
Source: Enrichr library Sciplex Drug Perturbation Signatures 2025
Set type: genes differentially expressed after treatment with a drug or compound
Resource: https://jaspar.elixir.no/

Up-regulated or higher (498):
ABCA12, ABCA5, ABHD12, ABHD17B, ABHD2, ACTG1, ACYP2, ADCY1, ADCY9, AEBP2, AFAP1L2, AFF1, AGAP1, AHNAK, AK4, AKIRIN1, AKR1C2, ALG13, AMZ1, ANK3, ANKRD17, ANKRD23, ANKRD27, ANKS1B, ANXA7,
APOD, ARB2A, ARFGEF1, ARFGEF3, ARID2, ARL15, ARL6IP1, ARL8B, ARLN, ASCC1, ATAD2B, ATF7IP, ATG2B, ATOSA, ATP2B4, ATP9B, ATRNL1, ATXN1, BABAM2, BAZ2B, BBX, BCAS1, BMPR1A, BNIP3, BNIP3L,
BRD10, BRF1, BRWD3, CA5B, CABIN1, CALCR, CAPN8, CASK, CD164, CD44, CDC27, CDK19, CDON, CDV3, CEP250, CEP83, CEP95, CFAP44, CHD3, CHD9, CHIC2, CLIP1, CMBL, CMYA5, COA1,
COIL, COL4A5, COPB2, COX6C, CPEB2, CRADD, CST3, CSTPP1, CTPS2, CYTH1, DARS1, DDAH1, DDI2, DDIT4, DEPTOR, DFFA, DIAPH2, DIP2C, DIS3L, DLG5, DMGDH, DNAAF3, DNAH14, DNAJC3, DNM1,
DNMBP, DOCK6, DRAM1, DSCAM, DSPP, DTNA, ECE1, EEF1A2, EEIG1, EEIG2, EIF2AK2, EIF2AK3, ELAPOR1, ELK4, ELOF1, ELOVL2, ELP2, ENO1, ENSA, EPHA6, EPHA7, EPN2, ERBB3, ESPN, EVL,
EXD3, FAM107B, FAM120A, FAM168A, FAM241A, FAXDC2, FBH1, FGF12, FHIT, FKBP15, FLNB, FNDC3A, FRA10AC1, FRK, FTL, FUT8, FXYD3, FYCO1, GALNT6, GAPDH, GARRE1, GATA3, GATAD1, GBE1, GLCCI1,
GLCE, GM2A, GNAS, GNPDA1, GOLPH3, GPBP1L1, GREB1, GREB1L, GRINA, GRN, GSK3B, GTF2IRD1, H2AC6, H2BC5, HAGH, HDAC8, HECW2, HELZ, HIF1A, HIPK3, HLA-A, HS2ST1, HS3ST3A1, HSPB1, ICA1,
IFI6, IGFBP4, IGFBP5, IGSF1, IMMP2L, IMMT, IP6K2, IRS1, ISOC1, ITPRID2, JMY, KANSL1L, KANTR, KAT7, KAZN, KDELR1, KDELR2, KDM4B, KDM4C, KDM5B, KIAA0319L, KIAA1217, KIF13A, KIF16B, KLHDC10,
KLHL24, KLK11, KPNA4, KRIT1, KRT19, KSR2, KTN1, KYNU, LAMP2, LARGE1, LDAF1, LDHA, LGALS3, LMAN1, LNPK, LOC112694756, LPCAT1, LRMDA, LRRC28, LRRFIP1, LRRFIP2, LSG1, LTBP1, LUC7L3, LURAP1L,
LYPD6B, MACROD2, MAL2, MAP3K13, MAP3K2, MAP3K3, MAP4K3, MBTPS1, MDGA2, MECOM, MECP2, MED13L, MGST1, MIA3, MINK1, MKNK2, MLPH, MORF4L2, MPHOSPH8, MPHOSPH9, MRTFB, MSI2, MTSS1, MUC1, MUC16,
MUC5B, MXD1, MXI1, MYB, MYCBP2, MYH14, MYO16, MYO1D, MYO5C, MYO9A, MYOF, MZT2A, N4BP2, N4BP2L2, NAALADL2, NAV1, NAV3, NBEA, NCKAP1, NCKAP5, NCOA3, NECTIN4, NEO1, NOL9, NOS1AP,
NOTCH3, NPEPPS, NPY1R, NR2F2, NRCAM, NRF1, NRIP1, NUFIP2, NXNL2, OXSR1, P4HA1, PACS1, PAN3, PARD3, PARD6B, PCED1B, PCK2, PCM1, PCSK1N, PCYOX1, PDCD4, PDPK1, PDPR, PDZD8, PEDS1,
PER3, PERP, PGK1, PGR, PHC3, PHF21A, PHYKPL, PIK3R1, PJA2, PKM, PKN2, PLCXD3, PLD3, PLOD2, PLXDC2, PNRC1, POGZ, PPM1K, PPP1CB, PPP2R2A, PRICKLE2, PRLR, PRPF38B, PRSS23, PRXL2A,
PSD4, PTMA, PTMS, PTPRF, PURA, QPRT, QRICH1, RAB11FIP1, RAB29, RAB31, RAB3D, RABGAP1, RALGAPA1, RAPH1, RASSF8, RB1, RBL2, RBM47, RGS17, RGS6, RHOBTB3, RIGI, RMND1, RNF43, RORA,
RPL23A, RPL37A, RPRD1A, RPS27, RRM2B, RSL24D1, RSRP1, RUNX1, S100A6, SAMD12, SBF2, SCAMP2, SCMH1, SDC4, SDK1, SEMA3C, SERPINA3, SETD5, SETDB1, SFMBT2, SFXN2, SGCG, SH3YL1, SLC19A2, SLC1A2,
SLC22A5, SLC24A3, SLC25A29, SLC26A2, SLC35A4, SLC35E1, SLC38A2, SLC39A1, SLC39A6, SLC39A9, SLC3A2, SLC7A2, SLC9D1, SMARCAD1, SMARCB1, SMG6, SMIM14, SNX1, SOS1, SOS2, SP100, SPAG9, SPG11, SPINT2, SPIRE1,
SPOPL, SPTSSB, SRGAP1, SSR1, ST8SIA6, STAG2, STARD10, STAU1, STK26, STMP1, STT3A, STXBP4, SULF2, SVIL, SYNJ2BP, SYTL2, SYTL5, TAB2, TANC2, TAPBP, TBC1D32, TBC1D5, TBC1D9, TBK1, TBL1XR1,
TCEA2, TDRD3, TENT2, TESK2, TFAP2C, TFF1, TFF3, THEM6, THOC2, THSD4, TIMP3, TINCR, TLK1, TLK2, TMC4, TMEM150C, TMEM164, TMEM44, TNKS, TOB1, TOB2, TOP6BL, TPI1, TRERF1, TRIQK,
TRIT1, TRMT1L, TSC22D1, TSPAN13, TTC3, TXNIP, UBE2E2, UBE2G1, UBE2R2, UBE3D, UBN1, UGCG, UGT2B15, ULK1, UNK, USP8, VAV3, VEPH1, VPS13C, VPS13D, VPS45, VPS8, WAC, WASHC5, WDPCP,
WDR44, WIPF1, WSB1, WWTR1, XBP1, XIAP, YEATS2, YIPF4, YME1L1, ZBTB1, ZBTB20, ZBTB4, ZHX2, ZKSCAN1, ZMYM2, ZNF160, ZNF2, ZNF236, ZNF292, ZNF37A, ZNF703, ZNF91, ZSWIM5

Down-regulated or lower (499):
ABCC3, ACACA, ACBD6, ACSL3, ACTN1, ACTN4, ADAMTS19, AFF4, AGO2, AGR2, AHCYL1, AK1, AKAP13, AKAP9, ANAPC5, ANKIB1, ANKRD11, ANKS1A, ANXA2, AP3B1, AP3D1, APBB2, APLP2, APP, APPBP2,
AREG, ARHGAP32, ARHGDIA, ARID1B, ARNT2, ARSG, ARTN, ASAP2, ASCC3, ASH1L, ASPM, ATAD2, ATIC, ATP5F1B, ATP6AP1, ATP9A, ATXN7, ATXN7L1, B4GALT1, BCAS3, BCAS4, BCL2L1, BCLAF1, BMP7, BMPR2,
BPTF, BRAF, BRCA1, BRCA2, BRI3BP, BRIP1, BSG, BUD23, C1QBP, CA12, CALM1, CALM2, CALR, CALU, CAMK1D, CANX, CAPNS1, CAPZB, CBFA2T3, CBX5, CCAR1, CCND1, CCT3, CCT5, CDC42,
CDC42BPB, CDK4, CDKAL1, CELSR2, CENPF, CENPP, CIZ1, CKAP5, CLPTM1, CLTB, CMIP, CMSS1, COL18A1, COP1, COX4I1, COX6A1, COX7A2, COX8A, CRIM1, CRIP2, CSDE1, CSE1L, CTNND2, CTSD, CUX1,
CWC27, CYB561, CYBA, CYRIB, DAAM1, DCAF10, DCAF7, DCDC2, DCXR, DDX56, DDX6, DHDDS, DHX15, DIAPH1, DLC1, DLGAP5, DNAJC1, DNAJC5, DNASE2, DOCK1, DROSHA, DSTN, DSTYK, DTNB, DYNC1H1,
DYNC2I2, EEA1, EIF3A, EIF3B, EIF4G1, EIF5AL1, ELOB, EML4, EMP2, EPB41L2, EPB41L5, EPCAM, EPHA4, EPRS1, EPS15L1, ETFA, EXOC6B, EXT1, EZH2, FAF1, FAM120C, FAM174B, FANCA, FANCD2, FAU,
FBXL18, FBXO34, FKBP3, FLNA, FOXK1, FRMD5, FRS2, FUS, GALNT10, GFRA1, GINS1, GIPC1, GLG1, GLO1, GMPS, GNA12, GNAQ, GPC6, GPHN, GRB2, GRHL2, GRID1, GSE1, H3-3B, HACD3,
HADHA, HEATR6, HECTD4, HID1, HMGB1, HMGN1, HNRNPA1, HNRNPA2B1, HNRNPAB, HNRNPK, HS6ST3, HSP90AA1, HSP90AB1, HSP90B1, HSPA5, HSPA8, HSPD1, IGF1R, INPP4B, IQGAP1, ITGAV, ITGB1, ITPK1, ITPR2, JARID2,
JPT1, JUP, KAT6B, KATNIP, KCNK6, KDM3B, KDM6A, KHDRBS1, KIF20B, KPNA2, KPNB1, KRT18, KRT8, KRT80, L2HGDH, LARP1, LCORL, LDLR, LIMK2, LIMS1, LMNA, LMNB1, LRCH1, LRIF1, LRP1B,
LY6E, MACF1, MACROH2A1, MAP4, MAPK1, MAU2, MAVS, MDN1, MED12L, MED13, MELK, MIS18BP1, MKI67, MLEC, MRPL13, MYH9, MYO10, MYO1B, NACA, NCAM2, NCAPD2, NCAPG2, NCOA1, NCOA2, NECAB1,
NECTIN2, NFATC2, NHS, NOL11, NOLC1, NOTCH2, NPAS3, NPLOC4, NRG3, NRP1, NSD1, NSMCE2, NT5C2, NUCKS1, NUDC, NUP160, NUP214, NUSAP1, OAZ1, ORC3, OSBPL10, P4HB, PABPC1, PACSIN2, PAWR,
PBX1, PBX3, PCBD2, PCDHB16, PCMT1, PDIA6, PDS5B, PDXK, PDZRN3, PFDN4, PFN1, PHACTR2, PHF14, PHLPP2, PHTF1, PIK3C2A, PIP5K1A, PITPNC1, PITRM1, PKIB, PKP4, PLCB1, PLEKHA5, PLOD3, PMEPA1,
POLA2, POLK, POLR2L, POTEF, PPA2, PPIB, PPM1E, PPM1G, PPP3CA, PPP6R3, PREX1, PRKCA, PRKCSH, PRKDC, PRKRIP1, PRPF3, PRPF40A, PRR11, PRRC2B, PSMD12, PSMD6, PSMD8, PTBP3, PTGES3, PTPRA,
PTPRG, PTPRK, PUM1, PUS7, PXDN, RABL6, RACK1, RAD21, RAD51B, RAD51C, RAD9A, RANBP17, RASGEF1B, RBL1, RBPMS, RC3H1, RCC1, REPS1, RHEB, RNF216, ROCK2, RPL10A, RPL11, RPL12, RPL13A,
RPL14, RPL18, RPL27, RPL28, RPL29, RPL30, RPL32, RPL35, RPL36A, RPL37, RPL38, RPL6, RPL7A, RPL8, RPLP0, RPLP1, RPN2, RPS12, RPS14, RPS16, RPS18, RPS2, RPS21, RPS25, RPS29,
RPS3, RPS6, RPS6KB1, RPS7, RPS8, RPSA, RTF2, SACK1B, SAP130, SCAF11, SCD, SEC11A, SENP6, SEPTIN9, SERF2, SET, SETD7, SETX, SF3B2, SH3D19, SHANK2, SHISA9, SHROOM3, SIPA1L1, SKA2,
SLC16A6, SLC43A2, SLC52A2, SLCO3A1, SMAD3, SMARCA4, SMC4, SMIM44, SMURF1, SND1, SNRPB, SPPL2A, SQLE, SREBF1, SRGAP2, SRPK2, SRRM1, SRRM2, SSH2, SSR2, STAT1, STIL, STK24, SUCLG2, SYAP1,
TACC1, TAF1, TAF3, TASP1, TBCD, TBL1X, TCF7L2, TEAD1, TENM3, TEX2, TFDP2, TGFB2, THBS1, TIAL1, TJP1, TLN1, TMBIM6, TMCC1, TMEM135, TMEM178B, TMOD3, TMPRSS4, TNPO1, TNPO2, TNRC6A,
TOM1L2, TOP2A, TOPBP1, TPD52L1, TPM3, TPM4, TPR, TPT1, TPX2, TRIM24, TRIM25, TRIM28, TRIM33, TRIM37, TRPM7, TUBA1B, TUBA1C, TUBB, TXN2, UACA, UBA6, UBB, UBE2M, UBE4B, UBL4A,
UGDH, USP34, UVRAG, VAV2, VMP1, VPS72, WARS1, WDHD1, WWC1, WWC3, WWOX, XPO1, XRCC6, YWHAE, ZDHHC20, ZDHHC7, ZFP36L2, ZFR, ZHX3, ZMIZ1, ZNF148, ZNF609, ZNF804B, ZZZ3

Gene list: MCF7 MESNA 100NM 24H
